Organism: Homo sapiens
Source: Enrichr library LINCS L1000 Chem Pert
Set type: genes differentially expressed after treatment with a drug or compound
Resource: https://clue.io/

Up-regulated or higher (18):
AASS, AHNAK, AKT1, AP3D1, APOC1, ARHGAP19, BBS4, CDC40, CDKN2D, CERS4, CLDN7, CORIN, DCAF11, HOXA11, NKAPD1, PLSCR2, PTK2B, SYNGR3

Down-regulated or lower (23):
ZNHIT3, CCDC40, ZNHIT2, QTGAL, ANK1, AKTIP, DAPK1, ZNF783, ALDH3B1, ZNF79, DLEC1, PMS2P3, ZNHIT6, FUBP1, PHC1, ALDH7A1, ANAPC5, BCL2L13, LGI1, CCDC33, IFNA14, ZNF787, ADAM17

Set: CPC003 PC3 24H-securinine-10.0
